METTL24
Homo sapiens, Harmonizome dataset LINCS L1000 CMAP CRISPR Knockout Consensus Signatures

methyltransferase like 24 (NCBI Entrez Gene Database, 728464)

Link: https://ncbi.nlm.nih.gov/gene/728464
Set type: gene perturbation
Association: gene-gene associations by differential expression of gene A following perturbation of gene B
Measurement: gene expression by L1000 assay

Increased expression (250):
PAK1, HBB, S100A9, NUSAP1, COPS7A, S100A12, PTPRZ1, LTF, FCGR3B, CEMIP, P3H2, PRDX2, PF4, MNDA, ACP3, SNCA, PI3, HP, NTS, PSAT1, S100A8, PDZK1IP1, SPINK5, GCA, PPBP,
LY6D, PRKCA, TCN1, STXBP2, SLC5A6, CXCL5, CCL4, HBD, ARG1, MS4A3, PRTN3, CADM1, SLC4A1, CD40, NELL2, ELANE, PADI2, RNASE2, RNF167, PLEKHB1, MAL, CEACAM6, CD8A, UBQLN2, PTGS2,
DMTN, NRGN, MOXD1, CSGALNACT1, XPO7, LRIG1, TYRP1, GATM, EPHB2, CRISP3, FGR, ENO2, NEBL, LTBP1, GPM6B, RNASE3, SERPINB4, FGFR3, SPRR3, DEFA4, RCAN1, PIP4K2A, GSTA4, DLGAP5, MKI67,
ENPP4, POPDC3, SLC2A5, OLFM4, NIBAN1, SLC1A1, IL2RG, CXCR2, FAM86B1, RRM2, CALML3, ALOX5AP, MSRB1, CSF3R, HAUS4, COCH, H2AZ2, EIF1AY, MMP8, PRF1, FABP7, CLNS1A, NKG7, IDE, PHB2,
CST7, IARS1, ALCAM, MMP12, RRM1, ACP6, PER3, CENPE, MAP3K5, AMMECR1, SORD, SLC7A7, ACE2, GZMH, SET, IL18RAP, VCAM1, SLCO4C1, P2RY13, PRUNE2, ALDH5A1, SIRT3, CYP4F3, KIF5C, CXCL1,
ANP32E, SLC17A3, FOXJ2, TARP, NQO2, SUMO3, TPD52L1, ATP10B, SPRR1A, IVNS1ABP, NLRX1, HNRNPH1, FAM111A, KHSRP, AMACR, GZMB, ASF1B, DHCR24, KRCC1, YWHAE, SERPINB3, GPC4, SMCO4, DYNC1I1, CD2,
BTF3P11, SPRR1B, PIP5K1B, SPRR2B, EXO1, ABCC4, PXMP2, BPI, DIAPH2, BBOX1, CEP15, CLC, CCNF, NUDT4, TLR2, MLF2, HAL, CDC42EP4, PPM1H, TNFAIP2, FOXM1, PDZD8, TRIM68, OIP5, BIRC5,
PSME3, HYOU1, QDPR, DNMT3A, GANAB, GNLY, FCER1A, SEMA4D, TECR, CETN2, ID4, DHCR7, NCAPD2, AIM2, KIF11, BIN1, EPB42, SLC37A4, TAF9B, BEX3, TNIK, AHSP, TMPRSS11E, SERPINB10, PIP4K2B,
NRN1, SNX10, DNAJC6, NTRK2, MYO1C, DPEP1, GZMA, ADAT1, ROGDI, HMBS, USP46, TSPAN8, GRIA2, BABAM2, LCP1, DCHS1, HLA-F-AS1, AZU1, VSNL1, FCN1, RAD51AP1, CHN1, PGLYRP1, MYH7B, THNSL2,
KRT13, IL18R1, MYBL2, MBOAT2, CDCA4, MAST3, CSRP3, FAM171A1, KDM5D, SRPRB, KBTBD11, CAMP, IDH2, TARBP1, CDC42EP3, LAPTM5, SKA1, ADRA2A, ZFP36L2, BLM, CXCL6, PLP1, BCLAF1, SHMT1, FCER1G

Decreased expression (249):
AMIGO2, SSBP2, FN1, DHRS2, PEG10, C3, AKAP12, KRT18, CCNG2, ADH1B, SFRP4, KRT7, PEG3, IFI6, ISG15, TMT1A, FTH1, NT5E, MFAP5, CILP, H2BC5, TIMM22, POSTN, IER5, ABCA8,
HOPX, CCL19, EPCAM, THBS1, MIR22HG, WDR7, IFI27, KRT19, ARHGAP29, CXCL13, DSP, RNASE1, HSPA1A, FABP4, COL14A1, DKK1, SDC4, ADGRF5, CD14, H1-2, H2BC12, TBC1D9, PMP22, SLC38A1, NEAT1,
AHR, PDGFRL, PLA2G2A, KRT8, WASL, PLAAT3, PROM1, ADIPOQ, COL3A1, CLEC3B, SCGB2A2, ADIRF, CCNA1, LAMB1, SPINK2, CTSA, SCGB2A1, PAPSS2, TOX3, CYTH1, CCNA2, TICAM1, SQSTM1, PTGIS, GADD45A,
AKR1C2, TFPI, SNAI2, MGP, WSB1, ZFPM2, EVA1B, KRT23, ENPP1, AREG, MT1E, TIMP1, CPM, PERP, PLK2, DYNLL1, CDKN2A, SLC20A1, SRPX, NUPR1, PTK2B, KRT14, PHACTR2, EMP1, KLHDC2,
IGF1, CFD, HMOX1, SPRY1, AKR1C3, REV3L, NPEPL1, ADAM9, CHST15, ELK3, SPARCL1, IFIT1, COL6A3, DCN, CRIP1, CYP1A1, INHBB, CD9, MTUS1, PTGER2, CMAHP, RHOBTB3, GNG11, CYP4B1, CCN2,
NNMT, ETNK1, BST2, CD52, FNDC3B, SMURF2, BEX4, TFPI2, FBN2, CIAO2B, CLU, MGLL, TAGLN, ZNF83, CAMK2N1, BAD, RAMP1, PDGFD, CRY1, ZNF91, TSPAN13, SPRED2, TENT5A, PLAAT4, RRAGA,
OGN, RGS5, PCNA, MYOF, KLF6, THBS4, ZBTB10, HK2, EFNA1, MBOAT7, CCND1, PDLIM3, DUSP5, MBD2, SGCE, OSR2, VWF, ACTA2, APOD, NCOA3, SPINK1, DCLK1, SERPINE1, SLIT2, COL16A1,
PDCD6, LAMA2, LY6E, PTGER4, SCGB1D2, RND3, NELL1, ABCG1, MATN2, ANPEP, F2RL1, LMNA, TUBA1A, GPX4, DOCK9, FILIP1L, OPN3, SLC75A1, ASPN, NOTCH1, QSOX1, CXCL2, ZNF706, MVP, TNXB,
AOX1, AHNAK, BLNK, NID2, CP, PLPP1, MOB4, TBC1D8, RFTN1, PLXDC1, ADAMTS5, C7, BMP4, SMPDL3A, ENC1, AKR1C1, KRT17, ZDHHC11, DNAJC12, JUP, TSPAN4, BTBD3, NRIP3, CD163, LRPAP1,
PALMD, PHLDA2, SCD5, ABHD3, SERPINF1, DSTN, ANXA4, LAMA5, TGFB3, CCL8, FHL2, HSD17B2, CTNND1, COMP, GRAMD4, EDNRA, SERPINB5, SWAP70, UPK1B, TRIO, AKR1B1, EZR, LYZ, MBTPS1
